Set: PACSIN1
Species: Homo sapiens
Database: Harmonizome dataset LINCS L1000 CMAP CRISPR Knockout Consensus Signatures
Description: protein kinase C and casein kinase substrate in neurons 1.  (NCBI Entrez Gene Database, 29993)
Link: https://ncbi.nlm.nih.gov/gene/29993
Set type: gene perturbation
Association: gene-gene associations by differential expression of gene A following perturbation of gene B
Measurement: gene expression by L1000 assay

Increased expression (250):
TXNDC9, S100P, HSPA1A, CXCL13, KRT7, KCNJ16, XIC, RNF128, KRT18, MBOAT7, GPRC5A, SPINT2, PPFIBP2, PLIN2, QPCT, HTATIP2, ASNS, CA2, AKR1C3, SLC38A1, BCAS1, SMAD7, HSPH1, RGS13, ITM2C,
DHRS2, EPCAM, CCP110, KCNJ15, CDKN1A, AKR1C1, SLC7A5, MAP7, DNAJC15, SLC25A13, HSPB8, AKR1C2, PPARG, PFKP, TGFBI, BASP1, ACP5, H2AC6, KRT8, DSE, REEP5, CKS2, PON2, COL4A3, IFIT1,
KRT20, FA2H, CXCL9, MET, PLAAT3, HSPA6, BIRC3, LGALS3BP, EZR, PHACTR2, SMC1A, GRN, ADIRF, RAB32, MIR22HG, DCK, PCNA, MFSD1, SLC31A2, SLC25A46, TNIP1, PTER, CXCL10, TBX3, GGH,
TAP1, TRIB3, RBM34, ACAA1, TMEM243, SERPINA1, IL6, DYNLT3, ST18, PXDC1, MT1F, UFD1, S100A11, GADD45A, TGIF1, RNF6, CCR7, DTX4, SGK1, GALNT3, IFI27, RHOB, BEX4, TFRC, FGFR3,
TGFA, IL7R, VAMP8, RETREG1, NEFH, SERPINI1, ISG15, XYLT1, LIMCH1, PDK4, COL11A1, DEFA4, IFI30, FTH1, DENND1B, ARNT2, EPB41L3, ABAT, SLC14A1, ANXA4, PHLDA1, HMGCS2, CYFIP2, TFPI2, H2BC12,
PTPRD, NR2F6, CLC, RNF13, LTF, ATP6V1C1, SOWAHC, PGAM1, AHR, SGCE, MGLL, SPINT1, RGS16, VEGFA, IFIT3, MALT1, UPP1, CD58, TEX10, ANXA3, PIP4K2C, PPP1R16B, SNX10, SLC20A1, PLCB4,
GALNT14, GPNMB, LAMP3, DOCK9, STX7, TMBIM1, GPRC5C, TALDO1, CDK18, ASAH1, ATP6V1G1, PDCD10, DERA, CACNA2D2, MOBP, PPIF, SLC1A1, SH3GL2, CD22, EVI2A, MT1M, OLR1, BAG3, GAREM1, FIS1,
RASGRP3, CUX1, PDE1A, ADM, COBLL1, FN1, SLC18A1, MOG, PPM1H, EPS8L2, NCOA4, GAB2, SQSTM1, SORL1, BANK1, CAPG, RGS1, ATP8B1, SKAP2, MS4A1, TENT5A, TIPARP, PCDH17, HK2, TRH,
TUBA4A, STAM, HLA-DQA1, AMIGO2, ASPA, TJP2, NNMT, CLEC3B, ACAA2, GLRX, DEPTOR, RIN2, GZMB, GSTO1, SMPDL3A, CYTIP, ATF3, CEACAM6, MB, FXYD2, CEACAM8, CLEC4A, KAT6B, NTM, CDS2,
CDH1, WARS1, COTL1, DDX21, BDNF, IFIT2, CHORDC1, MAGEA3, GPX1, S100A4, SLC2A5, CHMP4A, SPR, UGT8, HMOX1, LOC105375355, MAP3K7CL, APOBEC3B, CORO1C, ALDH2, MTIF2, BMP2, RAB13, TRIM22, MTX2

Decreased expression (250):
RPS4Y1, GAS1, IGFBP2, FCGBP, KDM5D, APOD, EIF1AY, DPYD, KLK11, NES, GABRP, MDK, MGP, LCP1, LAMA4, PDLIM3, ACTG2, SYNM, MEIS1, BCHE, CNN3, ATP1A1, PALMD, ESR1, ATP2B4,
SPINK5, CX3CR1, TUBA1A, SRPX, MEIS2, SERPINB3, MLPH, GSTA4, PODXL, NOTCH2, TUBB2A, SFRP1, KCTD12, NID1, GPM6A, SERPINB4, RARRES1, DDX3Y, NLGN4X, AHNAK, CNN1, ENO2, MSX1, HS2ST1, PTPRZ1,
TMPRSS4, PI3, LRIG1, LTBP1, NOVA1, NRN1, COLEC12, SERPINA3, NUCKS1, KRT15, TMEM158, SLC5A6, EFEMP1, KRT2, TCN1, SFRP4, SPRY1, MIA, ANG, CKAP4, ECI2, MYH10, AP1S2, SPRR1B, SELENOP,
PRKDC, LY6D, APOC2, CYP1B1, EDEM3, GPR88, CHRDL1, CHST15, IFITM2, IGFBP5, DHRS3, IVNS1ABP, NUDT11, DMD, F2R, ZFP36L1, KIF1B, SOX11, HNRNPH1, CNR1, APOB, TFF3, MUC16, EMX2, KCNMB1,
GYPC, TARBP1, USP9Y, RNASE1, ARHGEF10, ISOC1, EPHB3, UBR7, NELL1, DES, NIBAN1, COL3A1, CRABP2, CALML3, CSRP3, CXCL12, HIPK1, DENND2B, LAMC1, CELF1, TMC5, CDSN, ALDH1A2, FMOD, RHOA,
FLNA, CLEC2B, TRPM4, GIMAP4, CTNNB1, PEG3, BPHL, LPP, PARVA, DPM3, DPYSL3, IGFBP1, SRR, F12, ADGRL2, MMRN1, ALDH3A2, RHOC, CNTN1, REG3A, PRDX4, SORBS1, SMTN, TMSB15A, ALB,
NFIB, YBX3, ANKS1B, ITIH2, PIP, FGFR1, SLC6A14, FMO5, HNRNPA0, SVIL, KLK8, FGG, IFITM3, HDAC1, EYA2, S100A7, LGALS13, LORICRIN, PRKCA, CALD1, CAPZB, TYRP1, COL18A1, MARCKSL1, FGL1,
RNF144A, CD14, WWTR1, TNKS, MTUS1, KLK13, VSIG4, FST, TFAP2C, NUP133, FGFBP1, ICMT, CFI, CD99, GFPT2, RPIA, HP, BICD1, WLS, TMEM164, HEATR1, ATXN1, PDGFA, AK4, HAUS4,
DLST, LIG1, CP, PDE4B, KLK5, CEACAM5, SLURP1, BEX3, RIPK4, DRC9, C2CD5, GREB1, SPON2, MOXD1, ITGB2, RDX, DPYSL2, DNMBP, PBX1, SERPINB2, ALDH6A1, NREP, SERPINF1, LYVE1, ATP2A2,
TNPO1, PDLIM4, REEP1, COPS7A, KRT1, PMEL, DDX11, IGF1, SELENOW, ALDH1A3, TYR, FERMT2, SPRR1A, LMOD1, CASC3, RBBP4, PITX3, RESF1, IDH2, NDRG2, MUC5B, KLK7, SEC24D, C1R, C3
